Organism: Homo sapiens
Source: Harmonizome dataset CMAP Signatures of Differentially Expressed Genes for Small Molecules
Set type: small molecule perturbation
Association: gene-small molecule associations by differential expression of gene following small molecule perturbation
Measurement: gene expression by microarray

Increased expression (97):
GHRHR, LILRA6, CAMK4, HFE, ARAP1, SOX21, IFIT1, PURA, RAPGEF5, SLCO1B1, TDRD3, SMG6, ERCC2, EXT1, NF2, FLJ11292, DPF3, RETREG1, MRPS18C, LAT2, CCKAR, LINC00597, ADAMTS9, LLPH, PSCA,
CACNB2, INHBA, COL14A1, FST, PLEKHS1, SCN10A, SRC, TNC, TBC1D2, ALDH7A1, VN1R1, CNN1, PDPN, TM4SF1, IFI6, TASL, SPON1, KIF21B, CPNE7, HDAC7, KMO, KRT19P2, GSTM5, SP100, ZFP2,
PDE6C, TAAR5, GPR153, SCAPER, EHD1, PHLDB1, OLFML2A, MIER2, HIPK2, SSX3, CFAP70, RNF126P1, PLAAT1, STEAP4, SNTA1, ARHGEF17, VWA5A, GJA8, NCOR2, ARVCF, ATF7, FXYD5, NEUROD1, GLP1R, MT1G,
MYL11, CHST8, CTNS, ST3GAL6, TP53I11, TAP2, CD248, SLCO1A2, NOVA2, TMCC2, EXOSC1, STARD8, RBBP9, PIGC, PLCB1, TENT5C, MC1R, ARMCX4, DDIT3, FBXO40, TBC1D22A, NFATC1

Decreased expression (100):
- EFNA3 (ephrin A3)
- TAF15 (TATA-box binding protein associated factor 15)
- EFNA4 (ephrin A4)
- AGPAT3 (1-acylglycerol-3-phosphate O-acyltransferase 3)
- SCML1 (Scm polycomb group protein like 1)
- TET3 (tet methylcytosine dioxygenase 3)
- GPR87 (G protein-coupled receptor 87)
- LOC100287590
- PARD6B (par-6 family cell polarity regulator beta)
- LYPD1 (LY6/PLAUR domain containing 1)
- POR (cytochrome p450 oxidoreductase)
- NUP62CL (nucleoporin 62 C-terminal like)
- METTL2B (methyltransferase 2B, tRNA N3-cytidine)
- RASSF1 (Ras association domain family member 1)
- COQ8A (coenzyme Q8A)
- HOXC10 (homeobox C10)
- RAB11FIP1 (RAB11 family interacting protein 1)
- THOP1 (thimet oligopeptidase 1)
- HSPA1L (heat shock protein family A (Hsp70) member 1 like)
- ABHD17B (abhydrolase domain containing 17B, depalmitoylase)
- SLC44A1 (solute carrier family 44 member 1)
- ARHGAP45 (Rho GTPase activating protein 45)
- BSG (basigin (Ok blood group))
- GRWD1 (glutamate rich WD repeat containing 1)
- PPAN (peter pan homolog)
- SMU1 (SMU1 DNA replication regulator and spliceosomal factor)
- FBXL15 (F-box and leucine rich repeat protein 15)
- POLR1HASP (POLR1H antisense, pseudogene)
- CCNT1 (cyclin T1)
- TIMM17B (translocase of inner mitochondrial membrane 17B)
- CIDEC (cell death inducing DFFA like effector c)
- TCTA (T cell leukemia translocation altered)
- ANKRD27 (ankyrin repeat domain 27)
- MAGOHB (mago homolog B, exon junction complex subunit)
- SLC35E3 (solute carrier family 35 member E3)
- RIN2 (Ras and Rab interactor 2)
- METTL16 (methyltransferase 16, RNA N6-adenosine)
- PLAC8 (placenta associated 8)
- TMA16 (translation machinery associated 16 homolog)
- CAMTA1 (calmodulin binding transcription activator 1)
- SLC39A7 (solute carrier family 39 member 7)
- NDE1 (nudE neurodevelopment protein 1)
- CCT6B (chaperonin containing TCP1 subunit 6B)
- MOSPD3 (motile sperm domain containing 3)
- ZCWPW1 (zinc finger CW-type and PWWP domain containing 1)
- CCDC6 (coiled-coil domain containing 6)
- STT3A (STT3 oligosaccharyltransferase complex catalytic subunit A)
- SLC25A23 (solute carrier family 25 member 23)
- LMNB1 (lamin B1)
- TUBA3D (tubulin alpha 3d)
- CYB5R1 (cytochrome b5 reductase 1)
- ASPHD1 (aspartate beta-hydroxylase domain containing 1)
- PFAS (phosphoribosylformylglycinamidine synthase)
- CHKB (choline kinase beta)
- NR1H3 (nuclear receptor subfamily 1 group H member 3)
- WDR46 (WD repeat domain 46)
- ITPRID2 (ITPR interacting domain containing 2)
- NOSIP (nitric oxide synthase interacting protein)
- QTRT1 (queuine tRNA-ribosyltransferase catalytic subunit 1)
- SLC25A40 (solute carrier family 25 member 40)
- NPY1R (neuropeptide Y receptor Y1)
- STX4 (syntaxin 4)
- RBM4B (RNA binding motif protein 4B)
- PIH1D1 (PIH1 domain containing 1)
- YIPF5 (Yip1 domain family member 5)
- PLCB3 (phospholipase C beta 3)
- SREK1IP1 (SREK1 interacting protein 1)
- TRPM4 (transient receptor potential cation channel subfamily M member 4)
- NUDT13 (nudix hydrolase 13)
- SDAD1 (SDA1 domain containing 1)
- ERN2 (endoplasmic reticulum to nucleus signaling 2)
- SPRY2 (sprouty RTK signaling antagonist 2)
- HOXC6 (homeobox C6)
- SOWAHC (sosondowah ankyrin repeat domain family member C)
- N4BP3 (NEDD4 binding protein 3)
- ZNHIT2 (zinc finger HIT-type containing 2)
- PHC1 (polyhomeotic homolog 1)
- ANKFY1 (ankyrin repeat and FYVE domain containing 1)
- ZNF574 (zinc finger protein 574)
- MCRS1 (microspherule protein 1)
- NRGN (neurogranin)
- PGP (phosphoglycolate phosphatase)
- TESK1 (testis associated actin remodelling kinase 1)
- CYP26A1 (cytochrome P450 family 26 subfamily A member 1)
- ATG4A (autophagy related 4A cysteine peptidase)
- CEP85 (centrosomal protein 85)
- ZMAT5 (zinc finger matrin-type 5)
- MED9 (mediator complex subunit 9)
- FBXW7 (F-box and WD repeat domain containing 7)
- SCAND1 (SCAN domain containing 1)
- SLC25A22 (solute carrier family 25 member 22)
- POLA2 (DNA polymerase alpha 2, accessory subunit)
- PLCD1 (phospholipase C delta 1)
- UBXN8 (UBX domain protein 8)
- RIT1 (Ras like without CAAX 1)
- PYCR3 (pyrroline-5-carboxylate reductase 3)
- CHMP6 (charged multivesicular body protein 6)
- MBTPS2 (membrane bound transcription factor peptidase, site 2)
- ISYNA1 (inositol-3-phosphate synthase 1)
- MVD (mevalonate diphosphate decarboxylase)

Gene list: palmatine-4957
